CRCGN009_HEPG2_24H:P05
Homo sapiens, Harmonizome dataset Carcinogenome Chemical Perturbation Carcinogenicity Signatures

sorbic-acid 2.49 um perturbation at 24 h in HEPG2 (Carcinogenome)

Set type: small molecule perturbation
Association: gene-small molecule perturbation associations by differential expression of gene following small molecule perturbation
Measurement: gene expression by L1000 assay

Increased expression (37):
NFATC4, NOTCH1, MAP7, E2F2, CIAO3, MLLT11, CYCS, CCL2, HOXA10, CHN1, NOSIP, DYNLT3, GFOD1, PDLIM1, GPATCH8, VGLL4, SPRED2, PRKCH, SRC, HOXA10-HOXA9, ADAM10, RPS6KA1, TCTA, CCNF, RXYLT1,
SATB1, ADH5, POLR1A, AMDHD2, GZMH, CPSF4, CAND2, SLC12A9, LFNG, COX6A2, VPS45, NDUFS7

Decreased expression (33):
- CCNB2 (cyclin B2)
- ZW10 (zw10 kinetochore protein)
- KDM3A (lysine demethylase 3A)
- ZNF586 (zinc finger protein 586)
- ITFG1 (integrin alpha FG-GAP repeat containing 1)
- FASTKD5 (FASTK mitochondrial RNA regulator 5)
- TLR4 (toll like receptor 4)
- PCNA (proliferating cell nuclear antigen)
- GNAS (GNAS complex locus)
- CNDP2 (carnosine dipeptidase 2)
- SNX11 (sorting nexin 11)
- ST6GALNAC2 (ST6 N-acetylgalactosaminide alpha-2,6-sialyltransferase 2)
- AURKB (aurora kinase B)
- TCEAL4 (transcription elongation factor A like 4)
- PRPF4 (pre-mRNA splicing tri-snRNP complex factor PRPF4)
- YME1L1 (YME1 like 1 ATPase)
- RGS2 (regulator of G protein signaling 2)
- CDKN1B (cyclin dependent kinase inhibitor 1B)
- NSDHL (NAD(P) dependent 3-beta-hydroxysteroid dehydrogenase NSDHL)
- TM9SF3 (transmembrane 9 superfamily member 3)
- CRYZ (crystallin zeta)
- HAT1 (histone acetyltransferase 1)
- NUP93 (nucleoporin 93)
- FCHO1 (FCH and mu domain containing endocytic adaptor 1)
- SLC35F2 (solute carrier family 35 member F2)
- TRIM32 (tripartite motif containing 32)
- EAPP (E2F associated phosphoprotein)
- DNAAF11 (dynein axonemal assembly factor 11)
- MYL9 (myosin light chain 9)
- MTFR1 (mitochondrial fission regulator 1)
- KHDC4 (KH domain containing 4, pre-mRNA splicing factor)
- ABI1 (abl interactor 1)
- LSM6 (LSM6 homolog, U6 small nuclear RNA and mRNA degradation associated)
